# DActinomycin-0.06 mg/kg in Saline-Rat-Bone marrow-5d

Organism: Rattus norvegicus
Source: Enrichr library DrugMatrix
Set type: genes differentially expressed in rat or human cells and tissues after a compound
Resource: https://ntp.niehs.nih.gov/drugmatrix/

Up-regulated or higher (301):
Msl1, Calm3, Ehd1, Atp5f1c, Ywhah, Cd74, Ybx3, Cox5a, Psma5, Txnip, Kdelr2, HIAT1, Hmgb2, Macroh2a1, Mdh2, Usp33, Tmed9, Gripap1, Rps15, Fgf9, Ilk, Snrpb, Arhgap11a, Sod2, Fcnb,
Copb2, Atp5mc1, Bcap31, Mknk1, Gbe1, Hnrnpa1, Rpl12, Ece1, Prdx1, Rheb, Sypl1, Zfp36l2, Atp5f1a, Mrfap1, Tpm2, Hmbs, Gins1, Prps1, Stk10, Psma6, Uqcrc2, Tardbp, Mrpl17, Anxa1, RGD1565157,
Rps5, Wdr1, Rbm8a, Commd8, Haus4, Tnfsf13, Rsl1d1, Ifngr1, Ldha, Flna, Lsm5, Nipsnap3a, Cdkn2c, Ahcy, Hprt1, Ccl6, Ubl3, Ankrd10, LOC120101643, Alas2, Lrpprc, Trim27, Cdh1, Gspt1, Sec11a,
H2ax, Rpl10, Prr13, Ceacam1, Snrpel1, Skap2, Prg2, Ankmy2, Pcbp1, Ndufb5, C17h6orf62-ps1, Rps17, Sdf4, Ndufa3, Atp5pb, Nup93, Xpo1, Vdac3, Nme2, Zfp36l1, Mthfd2, Nsun2, Cd48, Ca2, Arl2bp,
Usp14, Lsm14a, Zfand6, Cltc, Rps11, Ap2m1, Topbp1, Nup107, Id2, Tubb5, Fgl2, Nup210, C1qbp, Nkg7, Serbp1, Snrnp27, Tcp1, Sub1, Rpl6, Irak1, Fhl1, Afg3l2, Ncapd2, Bpgm, Ndufv2,
Hmgn1, Gmfg, Ndufa5, Atp5mc3, Rrm1, Polr2g, Paics, Clns1a, Acaa2, Gars1, Bzw2, Rab27a, Rps10, Hmgb1, Cycs, Rasa3, Msl2, Rsad2, B3GNT1, Hnrnpk, Rps19, Tceal8, Parp2, Atp2b1, Mxd4,
Canx, Rbm17, Nomo1, Vwf, Ube2j2, Emc10, Nfe2, Uhrf2, Hnrnpm, Dstn, Stt3b, Slc40a1, Ptpn11, Smap2, Uqcrh, Arl6ip5, Fbxw5, Pgam1, Cbfb, Cbln2, Itm2c, Tmed7, Rab6a, Stard7, Acta2,
Lcp1, Atp6v1a, Cenpt, Slc30a9, Arl8b, Rps3a, Myh9, Vdac2, Pttg1ip, Tln1, Zfx, Cdv3l1, Trappc13, Hp1bp3, Dhx38, Rps8, Pdlim1, Cavin2, Eri1, Ttyh3, Calm2, Txn1, Ppp1cb, Rbm10, Npm1,
Ldhal1, Eif5b-ps1, Rpsa, Tubb4b, Osbpl9, Rpl23, Vim, Lypla2, Sod1, Ptpn6, Chchd3, Mki67, Pgk1, Cdk9, Cdc42, Anapc5, Spcs3, Cdc50a, Nme1, Srgn, Ssr2, Alad, Fth1, Snw1, Mier1,
Npy, Derl1, Gpsm3, Pdia3, Mgst1, Mmp2, RGD1564906, Glul, Mtarc2, Rack1, Bnip3l, Minpp1, Tmod3, Casp2, Cxcl12, Cd63, Rbm39, Stmn1, Psmc1, Itpa, Ctla2a, Psme2, Wapl, Diaph1, Tspan3,
Lyl1, Mmp14, Sdcbp, Tuba1b, Hspe1, Selenof, Rps6, Dennd5a, Ankrd13c, Tagln2, Atp5po, Chmp5, Notch2, Anp32e, Mcm4, Arf4, Lcp2, Lgals3, Urod, Tpt1, Rfc1, Rbbp7, Cggbp1, Rnaset2, Tmed2,
Cd44, Uba2, Pnp, Cdk1, Mogs, Ptcd3, Tomm22, Tfrc, Rnasek, Atp6ap2, Rpl32, Mrps30, Dnajc9, Pacc1, Rps20, Cert1, Phb2, Arhgef3, Dnmt1, Xpo7, Stradb, Btbd1, Ap1s2, Cfl1, Tmem50a,
Cr1l

Down-regulated or lower (299):
Abhd14b, Abtb2, Acp5, Acyp1, Adam10, Adora1, Adprs, Adra1b, Adra1d, Adra2b, Akap4, Alox15, Alox5ap, Alpk3, Amfr, Ampd2, Anapc15, Anapc2, Apoa1, Apobec1, Araf, ARD1, Arf5, Arhgap8, Arl4a,
Arl5c, Asic3, Asns, Tat, Atosb, Atp1a3, Atp6v0b, Atp6v1c1, Baat, Bach1, Banf1, Bcas2, Bloc1s2, Brd2, Bsdc1, Bsg, Btg2, Cabp7, Capn15, Capn9, Ccdc174, Ccng1, Ccr5, Cd320, Cd37,
Cdc25b, Chrna1, Chst10, Cish, Clcn1, Clybl, Cmtm7, Cndp1, Cnn2, Cnpy3, Coa5, Col10a1, Col1a1, Col9a2, Copz1, Cotl1, Cpeb4, Creg1, Crmp1, Ctdsp1, Ctsh, Cxxc5, Cyb561a3, Cyb5a, Cyp1a1,
Cyp1b1, Cyp2c22, Dapk1, Deaf1, Dennd4b, Dhrs1, Dhrs11, Dohh, Dpf1, Dusp14, Dusp2, Ebf1, Eef1e1, Efnb3, Eif3g, Emc6, Exosc2, Ezh1, Faap24, Farsb, Fcna, Folr1, Foxa3, Foxm1, Furin,
Fzd5, Gatad2b, Gda, Gfra3, Ghdc, Gldc, Glod5, Gna15, Gpx3, Grik5, Grm7, Gsta2, Gtf3c1, Gtpbp2, Guk1, Hal, Hcfc1r1, Hemgn, Hipk1, Hipk3, Hmga2, Hmox1, Hpn, Hrk, Hspa8,
Iah1, Ibsp, Id3, Il2rb, Inpp5f, Iqgap3, Isca1, Isca2, Jkamp, Jun, Katnbl1, Kcna2, Kel, Khk, Kifc1, Kmt2b, Lage3, Lamtor1, Limd2, LOC366772, Lsp1, Ltb4r, Lyz2, Maf1, Mag,
Map2k5, Map4k3, Mbd3, Mcpt1, Mecp2, Med25, Mgat1, Mgat3, Mmgt2, Mob2, Mov10, Mpp1, Mrps11, Mrps5, Msrb1, Musk, Mxd3, Ncaph2, Ncln, Ncoa3, Neu2, Nipsnap1, Nlgn2, Npc2, Nptxr,
Nrbp1, Nxt1, Orm1, Otud3, P2rx2, P2rx7, Pabir1, Padi3, Papss1, Pcmtd2, Pcna, Pcsk7, Pcyt1a, Pecr, Pfdn1, Pfkl, Pglyrp1, Phospho1, Pik3cd, Pip5k1c, Pitpnm1, Pkd2, Pklr, Plac8, Plat,
Pld2, Polr2c, Polr2i, Pom121, Ppm1f, Ppp1ca, Ppp1r18, Ppp4r3a, Prdx2, Prelid1, Prf1, Prph, Prpsap2, Psmb10, Psmb3, Psmb7, Psmc4, Psmd13, Psmd3, Psmd4, Pth2r, Ptp4a3, Ptpa, Ptpn7, Pts,
Puf60, Pycard, Rab11b, Rab4b, Rabl6, Rai14, Rapsn, Rgr, Rhoc, Rmnd5a, Rnf10, Rnf114, Rpl39, Rrp7a, S100b, Sar1b, Sars1, Sdf2l1, Sdhb, Selenop, Serpina3m, Sert1, Setd1a, Slc14a1, Slc25a21,
Slc4a1, Slc6a18, Slc7a7, Slk, Slpi, Smad5, Smco4, Sms, Snx5, Sparc, Spc24, Src, Srd5a3, Srrm2, Stmp1, Stx1b, Syk, Tacr1, Taldo1, Thpol1, Tmem86a, Tmpo, Tnf, Tnfsf12, Tnpo3,
Tp53, Tpcn1, Tpsb2, Trak2, Trim28, Trnt1, Tyrobp, Ubqln4, Ucp2, Urah, Usp2, Usp5, Usp7, Vamp2, Vipr1, Vom2r40, Vps25, Vps51, Ypel3, Ypel4, Ywhag, Zfp638, Zfp787, Zranb3
